Tumors Compared Matched Metastasis GSE137237 1
Homo sapiens, Enrichr library RNAseq Automatic GEO Signatures Human

Study: GSE137237
Set type: genes differentially expressed between conditions of a GEO RNA-seq study

Up-regulated or higher (250):
ABCA4, AEBP2, AGR3, AK7, AKIRIN1, ALMS1, AMD1, ANK3, ANKEF1, ANKRD28, AP1S3, APLN, AQP6, ARL13B, ASB3, ASXL2, ATP1A1, ATRN, AUTS2, BCL2L11, BNIP3, BRD2, C10orf95, CA8, CARMIL1,
CASP8, CCDC148, CCDC187, CCND1, CEBPZ, CEP70, CFAP20DC, CFAP210, CFAP43, CFAP45, CFAP52, CH17-431G21.1, CHD7, CIMIP2B, CLMN, CMTM8, CNNM4, COL28A1, COPB2, CPD, CSNK2A1, CSPP1, CXADR, CXCL8, CYP51A1,
DDX21, DENND11, DNAAF2, DNAH14, DNAH6, DNAI1, DSG2, DUSP16, E2F5, EDAR, EFHC1, EIF2AK3, ENKUR, ENPP4, EPPIN, EPRS1, ERVMER34-1, ESM1, ESRRG, ETNK1, EXOC8, FAM117B, FBXL13, FBXL14, FBXO28,
FHDC1, FHIP1A, FMN1, FXR1, FZD10, GMCL1, GNL3, GPATCH2, GPR160, GRAMD1C, GRHL1, GRHL3, GSDMC, GSTA1, GTPBP4, H2BC19P, HCG4P5, HEATR1, HK2, HNRNPU, HOMER2, HOOK1, IFT57, IGSF3, ILDR1,
IQCH, ISCA1P1, IVNS1ABP, JARID2, KDM3A, KIAA2012, KLF5, KMT5B, KRAS, LACTB2, LEKR1, LPCAT3, LRPPRC, LRRC8B, LZTFL1, MAB21L4, MAP3K13, MAP3K9, MB, MLF1, MSI2, MTF1, MUC15, MYCL, MYNN,
NCOA2, NDFIP2, NDRG1, NECAP1, NEK10, NFYA, NOLC1, NUDT21, NWD1, OTUB2, OVOL1, PABPC1, PABPC4, PAK1IP1, PATJ, PDXDC1, PEG10, PFKFB4, PIK3CB, PKP2, PLAG1, PLAGL2, PLEKHH1, PMAIP1, POLR1HASP,
PPFIA4, PPIL6, PPP1R9A, PPP4R3B, PRELID3B, PRSS16, PURB, RAB3GAP2, RANBP2, RASEF, RBM33, RCAN3, REL, REXO1L1P, RGPD2, RIMKLA, RLF, RND3, RNF32, RP1, RP11-496H1.1, RP11-651P23.4, RP3-461F17.3, RP5-862P8.2, RPL7L1,
SDE2, SEC23B, SELENOI, SERP1, SERPINB5, SFPQ, SGPP2, SHANK2, SLC11A2, SLC15A2, SLC16A6, SLC2A1, SLC30A6, SLC60A2, SLCO4C1, SMG1P3, SNAPC1, SPATA31H1, SPICE1, SPRTN, SRSF6, SS18L1, STMND1, STOX1, STPG3,
STRBP, STRN, SVOPL, SYNJ2BP-COX16, SYT14, SYT7, TARBP1, TCEA1, TET3, TFAP2C, TFCP2L1, TFRC, TGS1, THNSL1, TMEM182, TMEM185B, TMPRSS13, TP53BP2, TP63, TRA2B, TRIM36, TSPAN1, TTLL10, TTPAL, TULP1,
UBXN10, UGT8, ULBP1, URB2, USP43, USP54, USP6NL, UTP25, VEGFA, VGLL1, VNN3P, WBP11, WDR26, WDR3, WDR43, ZBTB45P1, ZC3HAV1L, ZDHHC13, ZFHX3, ZMYND8, ZNF138, ZNF33A, ZNF664, ZNF670-ZNF695, ZNF816-ZNF321P

Down-regulated or lower (250):
GIMAP1, TMEM204, GAB3, PLAC9, RARRES2, SFRP4, ENPP1, BGN, OLFML3, UBE2QL1, CCL11, FBXL22, NKX3-2, MMP23B, NEXN, IL16, EVL, ZCCHC24, ITGBL1, ECSCR, RAB31, C14orf180, PGF, CRISPLD2, GATA5,
NBL1, RASAL3, PPM1M, TRPV2, HIC1, HTRA3, ARHGAP31, RGS16, MOXD1, FHL3, TPM2, MYL9, HOPX, THY1, CES1, P4HA3, ZNF385D, LOXL1, MYOM2, ADAMTS16, GBGT1, COL16A1, SH2D3C, HOXA4, MFAP4,
CYGB, PPP1R18, CLDN5, RASGRP2, IGLL5, BARX1, ENOX1, FSTL3, WDR81, IGKV3D-20, TMEM119, PECAM1, GIMAP4, EGFL7, ENG, MAPK11, TMEM273, CALHM5, MSC, BMP1, ARHGEF15, SELENOM, MICAL1, MEIS3, SSC5D,
ACKR1, LRRC32, HLX, CTSK, ENTPD1, HSD17B6, MMP2, CLEC2B, UAP1L1, PLA2G4C, SPARC, CORO6, TAGLN, CXCL12, MARVELD1, GRK5, COL10A1, PMP22, PODN, FNDC1, PLPP7, EFEMP2, GLT8D2, INHBA, SFRP2,
SERPINF1, INMT, HIGD1B, PDLIM7, ALDH1B1, KIAA1755, CCL14, TPM1, GIMAP8, PLEKHO1, POM121L9P, AKIP1, PLPP1, JAML, IFFO1, ITGA11, MS4A6A, RAMP2, ANXA6, TGFB3, APLNR, FBN1, HOXA3, CCL15-CCL14, PTGDS,
PDE1B, GPR68, AEBP1, SELP, MATN3, MS4A1, PTGIS, TGFB1I1, WBP1L, C1QTNF5, OLFML1, PHKG1, MS4A4A, EMILIN1, SMPD1, SLC43A1, MAPK12, GIMAP7, AOC3, CCL19, C1orf54, ARSL, FOXS1, HTRA1, CCL21,
CD1D, ADAMTSL1, CLIP2, TIMP2, EHD2, ID3, AQP1, PCSK7, NAPSB, PDGFRL, PDLIM2, ASB2, PLN, PHLDB1, SAMD11, NOVA2, IGF1, ADH1B, SCARF2, NUAK1, SRPX2, SOX18, PLVAP, EPYC, RP11-693N9.2,
VASH1, ASPN, GAL3ST4, PLPPR2, HOXA5, AXL, CAVIN1, TBC1D2B, RAMP3, ACVRL1, IGLC1, GNG11, SPON2, MUSTN1, HAND2, CILP2, FEZ1, LYL1, PLA1A, TIMP3, CLEC10A, KCNJ8, GGTA1P, COL8A1, FABP4,
VAMP5, B3GNT9, DACT3, FLT3LG, TNFSF12, COMP, MFNG, PCED1B, GIMAP5, COPZ2, NOD1, CD248, GRAP, CAVIN3, ADAMTS2, INKA1, ISLR, PTGIR, SEPTIN4, IRAG1, RAB33A, RCN3, CD79B, CD1C, NALCN,
RASGRF2, SUGCT, RASA4B, HOXA2, THBS2, CNRIP1, BLMH, COX7A1, CNN2, LRP1, ADAMTSL2, TPSAB1, KCTD17, LAT, CPT1C, ELN, MMP28, ACTA2, RP5-1052I5.2, CD99, DPT, OMD, KCND3, ADAMTS10, GGT5
